# MGS39 Murine gastroc and quad dysf v ctl PMID 14506282

Organism: Mus musculus
Source: Enrichr library SysMyo Muscle Gene Sets
Set type: genes differentially expressed in disease samples or models against controls
Resource: http://sys-myo.rhcloud.com/

Down-regulated or lower (96):
- Akap8l (A kinase anchor protein 8-like)
- Angptl4 (angiopoietin-like 4)
- Ankrd33b (ankyrin repeat domain 33B)
- Brd1 (bromodomain containing 1)
- Brd7 (bromodomain containing 7)
- C030006K11Rik (RIKEN cDNA C030006K11 gene)
- Ca8 (carbonic anhydrase 8)
- Ccne2 (cyclin E2)
- Ccni (cyclin I)
- Cct4 (chaperonin containing TCP1 subunit 4)
- Cd3d (CD3 antigen, delta polypeptide)
- Cd55 (CD55 molecule, decay accelerating factor for complement)
- Cd55b (CD55 molecule, decay accelerating factor for complement B)
- Cdk2 (cyclin dependent kinase 2)
- Ces1d (carboxylesterase 1D)
- Clpb (ClpB caseinolytic peptidase B)
- Cnot7 (CCR4-NOT transcription complex, subunit 7)
- Col12a1 (collagen, type XII, alpha 1)
- Crebrf (CREB3 regulatory factor)
- Csf2rb2 (colony stimulating factor 2 receptor, beta 2, low-affinity (granulocyte-macrophage))
- Csn2 (casein beta)
- Cwf19l1 (CWF19 like cell cycle control factor 1)
- Dph5 (diphthamide biosynthesis 5)
- E2f8 (E2F transcription factor 8)
- Eps8 (EGFR pathway substrate 8)
- Esf1 (ESF1 nucleolar pre-rRNA processing protein homolog)
- Fam220a (family with sequence similarity 220, member A)
- Fcgrt (Fc fragment of IgG receptor and transporter)
- Fis1 (fission, mitochondrial 1)
- Foxa1 (forkhead box A1)
- Gas7 (growth arrest specific 7)
- Gata6 (GATA binding protein 6)
- Ghrh (growth hormone releasing hormone)
- Gkap1 (G kinase anchoring protein 1)
- Gml2 (glycosylphosphatidylinositol anchored molecule like 2)
- Gna13 (guanine nucleotide binding protein, alpha 13)
- Hr (Hr, lysine demethylase and nuclear receptor corepressor)
- Htatip2 (HIV-1 Tat interactive protein 2)
- Itga4 (integrin alpha 4)
- Lamb1 (laminin B1)
- Lcp2 (lymphocyte cytosolic protein 2)
- Lct (lactase)
- Lepr (leptin receptor)
- Lig3 (ligase III, DNA, ATP-dependent)
- Mark1 (MAP/microtubule affinity regulating kinase 1)
- Mast2 (microtubule associated serine/threonine kinase 2)
- Matr3 (matrin 3)
- Mgst2 (microsomal glutathione S-transferase 2)
- Mms19 (MMS19 cytosolic iron-sulfur assembly component)
- Mtrf1l (mitochondrial translational release factor 1-like)
- Neurod1 (neurogenic differentiation 1)
- Nhsl3 (NHS like 3)
- Nodal (nodal growth differentiation factor)
- Omd (osteomodulin)
- Otud4 (OTU domain containing 4)
- Otud6b (OTU domain containing 6B)
- Parm1 (prostate androgen-regulated mucin-like protein 1)
- Pdcd6 (programmed cell death 6)
- Pigq (phosphatidylinositol glycan anchor biosynthesis, class Q)
- Pik3r1 (phosphoinositide-3-kinase regulatory subunit 1)
- Ptbp2 (polypyrimidine tract binding protein 2)
- Ptprz1 (protein tyrosine phosphatase receptor type Z, polypeptide 1)
- Rc3h2 (ring finger and CCCH-type zinc finger domains 2)
- Reg3a (regenerating islet-derived 3 alpha)
- Rhou (ras homolog family member U)
- Rnf103 (ring finger protein 103)
- Ros1 (Ros1 proto-oncogene, receptor tyrosine kinase)
- Rps11 (ribosomal protein S11)
- RWDD4AITGA8
- Sc5d (sterol-C5-desaturase)
- Sec24b (SEC24 homolog B, COPII coat complex component)
- Setdb1 (SET domain, bifurcated 1)
- Sfpq (splicing factor proline/glutamine rich (polypyrimidine tract binding protein associated))
- Six3 (sine oculis-related homeobox 3)
- Slc30a5 (solute carrier family 30 (zinc transporter), member 5)
- Slco6c1 (solute carrier organic anion transporter family, member 6c1)
- Sp4 (trans-acting transcription factor 4)
- Spa17 (sperm autoantigenic protein 17)
- Srgap2 (SLIT-ROBO Rho GTPase activating protein 2)
- St8sia3 (ST8 alpha-N-acetyl-neuraminide alpha-2,8-sialyltransferase 3)
- Stac (src homology three (SH3) and cysteine rich domain)
- Tbc1d1 (TBC1 domain family, member 1)
- Tcerg1 (transcription elongation regulator 1 (CA150))
- Tekt1 (tektin 1)
- Tpr (translocated promoter region, nuclear basket protein)
- TRAF6TXLNG
- Tspan33 (tetraspanin 33)
- Ubap2l (ubiquitin-associated protein 2-like)
- Ubc (ubiquitin C)
- Ubqln2 (ubiquilin 2)
- Upf3b (UPF3 regulator of nonsense transcripts homolog B (yeast))
- Usp38 (ubiquitin specific peptidase 38)
- Wnt4 (WNT family member 4)
- Ybx1 (Y box protein 1)
- Zfp638 (zinc finger protein 638)
- Znrf2 (zinc and ring finger 2)

Study: PMID:14506282
